Organism: Homo sapiens
Source: Harmonizome dataset Carcinogenome Chemical Perturbation Carcinogenicity Signatures
Set type: small molecule perturbation
Association: gene-small molecule perturbation associations by differential expression of gene following small molecule perturbation
Measurement: gene expression by L1000 assay

Increased expression (26):
- TGFBR2 (transforming growth factor beta receptor 2)
- PPARG (peroxisome proliferator activated receptor gamma)
- RBP4 (retinol binding protein 4)
- LAGE3 (L antigen family member 3)
- BMP4 (bone morphogenetic protein 4)
- POLE2 (DNA polymerase epsilon 2, accessory subunit)
- FAM3A (FAM3 metabolism regulating signaling molecule A)
- FAM50A (family with sequence similarity 50 member A)
- DKC1 (dyskerin pseudouridine synthase 1)
- ENG (endoglin)
- NAT10 (N-acetyltransferase 10)
- DPH2 (diphthamide biosynthesis 2)
- VPS28 (VPS28 subunit of ESCRT-I)
- TBX2 (T-box transcription factor 2)
- TLCD3A (TLC domain containing 3A)
- SLC10A3 (solute carrier family 10 member 3)
- AKAP8 (A-kinase anchoring protein 8)
- ROBO4 (roundabout guidance receptor 4)
- SNRPG (small nuclear ribonucleoprotein polypeptide G)
- CBFB (core-binding factor subunit beta)
- MBNL2 (muscleblind like splicing regulator 2)
- KRT20 (keratin 20)
- DCBLD2 (discoidin, CUB and LCCL domain containing 2)
- BCAP31 (B cell receptor associated protein 31)
- APTX (aprataxin)
- CYTL1 (cytokine like 1)

Decreased expression (26):
- POLR2I (RNA polymerase II subunit I)
- TUBA4A (tubulin alpha 4a)
- HACD3 (3-hydroxyacyl-CoA dehydratase 3)
- KRT14 (keratin 14)
- BASP1 (brain abundant membrane attached signal protein 1)
- CD58 (CD58 molecule)
- PIH1D1 (PIH1 domain containing 1)
- GRN (granulin precursor)
- PPP2R5E (protein phosphatase 2 regulatory subunit B'epsilon)
- SLC7A5 (solute carrier family 7 member 5)
- MMP7 (matrix metallopeptidase 7)
- TRIB3 (tribbles pseudokinase 3)
- SCPEP1 (serine carboxypeptidase 1)
- PSENEN (presenilin enhancer, gamma-secretase subunit)
- NME5 (NME/NM23 family member 5)
- NCF1 (neutrophil cytosolic factor 1)
- FGR (FGR proto-oncogene, Src family tyrosine kinase)
- NUPR1 (nuclear protein 1, transcriptional regulator)
- CSTA (cystatin A)
- STBD1 (starch binding domain 1)
- PIK3C2B (phosphatidylinositol-4-phosphate 3-kinase catalytic subunit type 2 beta)
- SHOX (SHOX homeobox)
- LARP6 (La ribonucleoprotein 6, translational regulator)
- SDHAF1 (succinate dehydrogenase complex assembly factor 1)
- LIN37 (lin-37 DREAM MuvB core complex component)
- EHHADH (enoyl-CoA hydratase and 3-hydroxyacyl CoA dehydrogenase)

Set: CRCGN017_MCF10A.TP53.M_24H:M05
2,4-diaminoanisole sulfate 34.1 um perturbation at 24 h in MCF10A.TP53.M (Carcinogenome)
